# Genes Down-Regulated In HD Grade 3 Markers In Human Frontal Lobe BA4 (HG-U133A) GSE3790

Organism: Homo sapiens
Source: Enrichr library HDSigDB Human 2021
Set type: gene signatures collected for Huntington's disease research
Resource: https://www.hdinhd.org/

Genes (353):
ABCG2, ABHD2, ACLY, ADGRF5, ADNP2, AGAP1, AGO3, AGPAT3, AKT3, ANAPC5, ANK3, ANKRD11, AP1S2, AP3D1, APBA1, APC, APPBP2, ARFGEF1, ARHGAP1, ARHGAP35, ARHGEF2, ARIH1, ARIH2, ASH1L, ATG12,
ATP13A3, ATP1B1, ATP2B1, ATP2B2, ATP2B3, ATXN1, B4GALT6, BBX, BCL2L1, BCLAF1, BNIP3L, BRCC3, CACNA2D1, CACNB1, CACNB4, CADM4, CALM1, CAMSAP2, CCDC88A, CCND2, CD34, CD47, CDC27, CDC42BPA, CDC5L,
CDH7, CDR1, CDV3, CEP104, CEP170, CEP350, CERT1, CFLAR, CGGBP1, CHD4, CHP1, CHRM3, CLCN3, CLIP4, CPD, CREB1, CSDE1, CSNK1A1, CSRNP3, CUL5, CYP2U1, DCX, DICER1, DLG2, DYNC1LI2,
DYRK1A, DYRK2, EDIL3, EHBP1, EIF1AX, EIF1AY, EIF3A, EIF4B, ENC1, EPB41L2, EPB41L3, EPHA4, EPRS1, ESRRG, ETV1, EVI5, FABP3, FBXO21, FBXO9, FBXW11, FEZ2, FLRT2, FLRT3, FNBP1, FSCN1,
FXR1, GABRA1, GABRA2, GABRA3, GABRB3, GAS7, GASK1B, GATAD1, GLG1, GLIPR1, GLYR1, GNA13, GNAL, GNAO1, GNB1, GOLGA2, GPR137, GPR17, GPRC5B, GRIA3, GRIN1, GRK2, GRM5, GSK3B, HECW1,
HIP1, HIPK1, HMGB1, HNRNPUL2, HP1BP3, IDH3A, IDS, ILF3, ILRUN, INPP4A, INSIG1, ITCH, ITPK1, KCNA1, KCNAB2, KCNC1, KCNJ10, KCNMA1, KIF3A, KIF5A, KIF5B, KIF5C, KLHDC10, KLHL24, KRAS,
LARP4B, LPAR1, LYPLA1, LYST, MAP1B, MAP4, MAP7, MAP9, MAPK8, MAPK8IP1, MAPK8IP3, MAPRE2, MAST2, MAT2A, MBNL1, MBP, MEF2A, MEF2C, MEGF9, METTL5, MOBP, MTUS1, NAA15, NCAM1, NCOA3,
NCS1, NEFH, NEK1, NF1, NFAT5, NFE2L1, NFIX, NR1D2, NRIP1, NRXN1, NTRK2, OSBPL8, OXR1, PALM2AKAP2, PBX1, PCSK6, PDP1, PEDS1, PEDS1-UBE2V1, PEG3, PEX5L, PIAS2, PIK3R1, PKD1, PKN2,
PLCB1, PLEKHB2, PLP1, PNMA2, POLDIP3, POLR2J, POLR2J2, POLR2J3, POM121, POM121B, POM121C, PPM1A, PPP1R12A, PPP1R12B, PRDM2, PRKACB, PRKCI, PRPF4, PRPF40A, PRUNE2, PSD3, PTP4A2, PTPN11, PTPN4, PTPRA,
PTPRD, PTPRO, RAB11B, RAB14, RABEP1, RABGAP1L, RABL6, RAD21, RALA, RANBP2, RANBP3, RAP2A, RAP2B, RAPGEF5, RBFOX2, RBM25, RBM5, RNF115, RNF13, RNF41, ROCK2, RSRC1, RYBP, SC5D, SCAMP1,
SCARB2, SCD, SCN2B, SCN8A, SCRT1, SECISBP2L, SEL1L, SEMA6A, SERINC3, SF3B1, SFSWAP, SIK3, SIRPA, SLC12A6, SLC16A6, SLC16A7, SLC24A2, SLC25A36, SLC7A8, SLC8A1, SMG7, SNAP25, SNAPC3, SNX27, SORBS1,
SORT1, SOS1, SOX5, SPAG9, SPATS2, SPIN1, SPRING1, SPRYD7, SRRM1, SRSF10, ST8SIA3, STX16, SYNCRIP, TANK, TCAF1, TCP11L1, TEF, TFAM, TGFB2, TLK1, TMED2, TMEM106B, TMEM259, TMF1, TMOD2,
TMPO, TMX4, TNK2, TNPO1, TNPO2, TOMM20, TOP1, TOX4, TPR, TRAK2, TRIM2, TRIM23, TRIM66, TSPAN31, TTC3, TTLL7, TWF1, UBE2H, UBE2L3, UBE2L5, UBE3B, UBL3, UBXN4, UFL1, UGT8,
UPF1, USO1, USP1, USP10, VAMP1, VAMP3, WASL, WNK1, WWP1, XPO7, YY1, ZBTB38, ZBTB7A, ZDHHC17, ZEB1, ZFR, ZFYVE9, ZNF117, ZNF148, ZNF490, ZNF595, ZNF708, ZNF716, ZNF718, ZNF726,
ZNF728, ZNF732, ZNF90

Study: GSE3790
